REEP5
Homo sapiens, CM4AI KOLF21J CRISPRi Gene Perturbation Atlas, Harmonizome

Up-regulated genes (239):
AADACL4, ABCA10, ACSM5, ACTG1, ADRB2, ADRB3, AGAP2, AJM1, ALOX5AP, ANKRD55, ARHGDIB, ARL14EPL, ARX, ASB12, ASB17, ASB8, ATRX, AURKC, BRDT, C11orf87, C14orf180, C2CD4B, C5AR2, CA5A, CACNA1S,
CAPN14, CAPN9, CARNS1, CBLN3, CCDC9B, CCL25, CDH10, CER1, CGB7, CKM, CLDN9, CLEC20A, CLEC4G, CLIC3, CLNK, COL4A2, COX4I2, CRTAM, CRTC1, CRYGA, CSAG1, CSAG2, CSNK2A3, CYB5R5, CYP3A4,
DARS1, DBH, DBX2, DGCR2, DIPK2B, DMRTC1, DNAH8, DNASE2B, DTYMK, EIF2B4, EMP1, ENTPD3, EPO, ERICH4, FAM9B, FBXO39, FKBP3, GABRA6, GASK1B, GATA4, GBP3, GEMIN7, GFI1, GGN, GJD4,
GLS2, GLT8D1, GOLGA8H, GPC6, GPR158, GPR18, GREM1, GZMA, H1-0, HDC, HHIP, HIGD2B, HLCS, HNRNPA0, HS3ST6, HTR6, ICAM4, IL15RA, IP6K3, ITGAD, KHDC3L, KLC2, KRT17, L3HYPDH, LAMP1,
LCAT, LCNL1, LOC124902436, LRG1, LRRC10B, LRRC57, LRRC73, LRRC74B, LRRTM2, LRRTM3, LSM8, LY6L, MEIKIN, MORN5, MRPL2, MS4A6E, MUL1, MYBPC3, MYO1A, NCR3, NDUFS8, NFS1, NHERF4, NIPA1, NKAIN3,
NLRP8, NUPR1, OIT3, OOSP1, OR10H5, OR14A2, OR1M1, OR56A4, OXCT1, PAIP1, PANX3, PATE1, PATE4, PCDHAC2, PCDHB10, PDSS2, PDZD9, PEX3, PGLYRP2, PHKG1, PIK3C2G, PKN3, PLB1, PLVAP, PMS2,
PPBP, PPDPFL, PRAP1, PRB4, PRL, PROX2, PRR15L, PRSS21, PRSS41, PRSS55, PTCH2, PTP4A1, RAB7B, RASAL3, RASL10B, RBBP5, RECQL4, RFPL2, RGPD3, RGS4, ROBO4, RPA2, RPL10, RRAGA, RSPO3,
SBDS, SENP8, SETSIP, SLC18A1, SLC22A11, SLC22A17, SLC46A2, SLC60A1, SLC9D1, SLCO2B1, SMIM45, SORBS1, SPDYC, SPEM2, SPIDR, SPINK14, SPMIP9, SPRR1B, SRGN, SRPRB, SRRM3, STAB2, TBC1D26, TCEA2, TCN1,
TEKT1, TGM3, TGM4, TIMD4, TLE7, TLR7, TMED2, TMEM176A, TMEM225B, TMIGD3, TMPRSS3, TMPRSS9, TNFRSF18, TOMT, TRAFD1, TSGA13, TTLL2, TUBB3, TWIST1, TXNL1, UBE2A, UBE2L5, UBR3, URB2, USP26,
VASN, VSX2, WDR59, WDR88, WFDC10A, WIPF1, XCR1, XDH, ZNF554, ZNF705A, ZNF705D, ZNF726, ZSCAN10, ZSWIM2
